Gene list: Bupropion-895 mg/kg in Water-Rat-Liver-5d
Species: Rattus norvegicus
Database: Enrichr library DrugMatrix
Set type: genes differentially expressed in rat or human cells and tissues after a compound
Resource: https://ntp.niehs.nih.gov/drugmatrix/

Up-regulated or higher (301):
A2m Aadat Abat Acaa1b Acads Acox1 Acsl1 Acss2 Actr10 Adh1c Adh4 Ak3 Akr1c14 Akr1d1 Akr7a3 Alad Alas1 Aldh6a1 Amfr Ang Ankrd13c Aox1 Apcs Apoa1 Apoa2
Apoe Arap1 As3mt Atp5f1a Atp5f1c Atp5mc2 Atp5pb Atp6ap2 Bcap31 Bckdhb Bpnt1 Btbd2 C17h6orf62-ps1 C1qbp C2 C3 C5h1orf50 Ca3 Ca5a Calm2 Calm3 Carhsp1 Ccz1 Cd14 Cdh1
Cdv3l1 Cebpa Ces1c Ces1e CES5 Cfi Chpt1 Cideb Cisd1 Cisd3 Cldn3 Clpx Clu Coa5 Copa Cops2 Copz1 Cox7b Cp Cpb2 Cpped1 Cr1l Cth Ctsc Cyb5a
Cyp17a1 Cyp1a2 Cyp2c6 Cyp2e1 Cyp3a18 Cyp3a23-3a1 Cyp51 Cyp7a1 Cyp8b1 Dab2ip Decr1 Dennd2b Dgat2 Dhrs1 Dhrs3 Dhtkd1 Dio1 Ebp Ece1 Echs1 Eci3 Ehd1 Ei24 Eif3h Eif5b-ps1
Emc3 Enpp3 Ephx1 Esd Etfb Ethe1 Fabp7 Fads1 Fah Fahd1 Fahd2a Fam120a Fam162a Fbp1 Fbxw5 Fetub Fgb Fgf2 Fmc1 Fmo1 Ftcd Fth1 Furin Fzd5 G0s2
Gabarap Gamt Gcgr Gck Gjb1 Glod4 Glyatl2 Grhpr Gspt1 Gsta2 Gstm1 Gsta3 Gstt3 Gucy1b2 Haao Hibadh Hmga2 Hmgcs1 Hnrnpk Hnrnpm Hp Hprt1 Hrc Hrg Hsd17b10 Ibsp
Id2 Ilk Ip6k1 Itpa Kank1 Kdelr1 Klf15 Kmo Krcc1 Lgals8 LOC302085 Lrp1 Lrpprc Lypla2 Lyplal1 Maob Mfn2 Mgst1 Mocs1 Mogs Mpp1 Mrfap1 Mrpl15 Mrpl30 Mrpl41
Mrps30 Msmo1 Mst1 Mtarc2 Mvk Napa Ndufa3 Ndufb10 Ndufb5 Ndufb7 Nit1 Nit2 Nlrp6 Nme1 Nop9 Nr0b2 Nr1h3 Nrbp2 Nsdhl Olig1 Orm1 Os9 Osbpl9 Otc Pacc1
Pah Pbld1 Pdia3 Perp Pex13 Pgam1 Pgrmc1 Phb2 Pigr Pitrm1 Pklr Plg Plin3 Plpp3 Pmpca Pold4 Pon1 Ppdpf Ppp1r3c Prelid1 Prodh2 Prph Psma5 Psmd2 Psmg1
Ptger3 Ptgr1 Pts Pxmp2 Rack1 Rbm39 Reep6 RGD1564906 RGD1565157 RGD1565889 Rida Rnase4 Rnls Rpl10 Rpl10a Rpl12 Rpl29 Rps19 Rps20 Rps3a Rps6 Rps8 Scarb1 Sccpdh Selenbp1
Serpina3c Serpina3m Serping1 Sert1 Slc10a1 Slc22a18 Slc25a10 Slc27a2 Slc37a4 Slc8a2 Slco2b1 Smad5 Smpd1 Sptbn1 Stag1 Stard10 Stradb Sult1a1 Sumo3 Tcea3 Tfrc Tgoln2 Thnsl2 Tm9sf2 Tmed9
Tmem134 Tmem150a Tmem176a Tmem183a Tmt1a Tpsb2 Tpt1 Tram1 Trap1 Trim5 Tsku Tst Ube2l6 UGT1A6 Ugt2b15 Upb1 Uqcrh Urod Usp18 Vdac2 Vdac3 Vrk3 Wbp1l Ybx1 Zfyve21

Down-regulated or lower (299):
Csrp1, S100a16, Hspa8, Sdf2l1, Apoc1, Cdc50a, Gnpnat1, Rbp1, Id3, Yrdc, Lage3, Cyp2c22, Cdo1, Pdk1, LOC120101643, Sub1, Rarres2, Ttc1, Ccl6, Dctpp1, Hmgn1, Ndufa5, Aif1, Hspa5, Ammecr1l,
Sult2a1, Ctla2a, Ndufb11, Adprs, Adora3, Pc, Npc2, Hacl1, S100b, Clic2, Psmb10, Cdh17, Tmem256, Mrpl32, Psmb7, Serpind1, Atp5mc3, Psme1, Rrp7a, Fkbp11, Tmem205, Nrep, Mtch2, Dnajc15, Mbl1,
Cyp2c11, Fos, C4bpa, Tmem50a, Rpl18, Gc, Pfdn5, Manf, Net1, Mgmt, Tuba1b, Wdr12, Vtn, Ndufb8, Pttg1ip, Etf1, Ghdc, Sars1, Pck1, Sult1e1, Eif4a1, Lhpp, Sec11a, Sdhb, Gbe1,
Amacr, Slc22a7, Tarbp2, Dusp11, Serp1, Rpl39, Atp5mf, Glod5, Creld2, Ccng1, Msrb1, Papss2, HSD3B, Spp2, Sar1b, Gdi2, Alb, Akap4, Adtrp, Xirp1, Bkgd, Rps17, Igfbp3, Vegfa, Psma4,
Acsm2, Prpsap2, Vps29, Asgr2, Shfl, Abca8a, Srd5a1, Acaa2, Txndc15, Tmed7, Timm13, Canx, Bsg, Pemt, Baat, Katnbl1, Slc25a25, Agxt2, Tm4sf4, Acadl, Ppp1cc, Nek7, Cpt1a, P4hb, Smim14,
Gchfr, C1qc, Pfdn1, Crem, Sds, Abcb11, Popdc2, Tbca, C18h18orf32, C1qa, Itih4, Dnase1l3, Mpc1, Kcna2, Tspan12, Hadh, Mrps23, Dnajc3, Cd302, Slc2a2, Gars1, Nipsnap1, Fabp1, Selenop, Ccdc126,
Map2k5, Isca2, Hao2, Pxmp4, Auh, Babam2, Pabir1, Cela1, Kmt2b, C5h1orf210, Sephs2, Ppa1, Icam1, Enpep, RGD1309362, Cxcl1, Psmc2, Cd74, Adra2b, Psmd13, Pkp2, Plk2, Itih3, Eif5, Rpsa,
Anapc11, Rai14, Pnrc1, Nedd8, Marchf6, Rps11, Col4a1, Urah, Rpl6, Stac3, Mtarc1, Rps10, Cavin3, C4bpb, Rpp14, Slc25a30, Grpel1, Khk, Gnmt, Mat1a, Acadvl, Tsc22d1, Ldhal1, Proc, Nubp1,
Clec4f, Atp6v1h, Myd88, Sertad1, Gda, Eif2s1, Banf1, C9, Erp29, Glul, Uqcc2, Fcna, Rnf5, Fads2, Asic3, Pgap6, G6pc1, Sod1, Puf60, Hikeshi, RGD1561181, Hsd17b2, Plau, Comt, Osgin1,
Tln2, Txnip, Erlin1, Cyp3a9, Psmd3, Ltbp4, Tubb4b, Atp6v0b, Mrps33, Atp2b1, Zfand6, Txn1, Cmpk1, Cd63, Eif2s2, Trir, Hsd17b6, C1qb, Ldha, Selenof, Rpl23, Reln, Naxe, Depp1, Ubl4a,
Plbd1, Anxa1, Mrps25, Rps15, Ube2b, Cmbl, Vps51, Nfe2l2, Retsat, Rdh11, Slc22a1, Araf, Aspg, Hspe1, Uso1, Prdx1, Ssr2, Cib2, Vkorc1, Pdia4, Wfdc2, RGD1563521, Mrpl28, Acly, Zfp36l1,
Psmd4, Pgk1, Pnp, Psmb3, Dram2, Lipc, Anapc2, Slc34a2, Mrps5, Gadd45a, Insig2, Tagln2, Sc5d, Mpnd, Spon2, Ccl22, Apoa5, Selenow, Tmem14c, Pdia5, Use1, RT1-Da, Tyrobp, Stat3
